Set: BRD-U73238814_-666_MCF7_24.0_h_10.0_um
Species: Homo sapiens
Database: Harmonizome dataset LINCS L1000 CMAP Signatures of Differentially Expressed Genes for Small Molecules
Set type: small molecule perturbation
Association: gene-small molecule associations by differential expression of gene following small molecule perturbation
Measurement: gene expression by L1000 assay

Increased expression (73):
1060P11.3, ABCC3, AKR1B10, ALDOC, ANXA1, ANXA4, BEX1, BEX4, BHLHE41, CAST, CD52, CEMIP, CFD, CHI3L1, COMP, CRISP3, CTSA, DDIT4, DKK3, DUSP4, ESYT1, FRZB, GABRE, GBA1LP, GNAS,
GPX3, GRN, H2BC5, HLA-DPA1, HMOX1, ITGBL1, KRT13, KRT18, L1CAM, LAMP1, LBH, LCN2, LXN, LYPD3, MAP1B, MAPRE2, MCOLN1, MSLN, MYH10, NNMT, NPTX2, OBSL1, OLFM4, PCSK1, PDZK1IP1,
PIK3CA, PLIN2, PLSCR3, PNPLA6, PRKACB, PTX3, RAP2A, RND3, RNF144A, RRAGD, S100A8, S100A9, S100P, SERPINE2, SLPI, SPRR3, TCN1, THBS2, TPP1, UCP2, WDR45, WIPI1, ZW10

Decreased expression (55):
- ADAMDEC1 (ADAM like decysin 1)
- ARPP19 (cAMP regulated phosphoprotein 19)
- ATAD2 (ATPase family AAA domain containing 2)
- AUTS2 (activator of transcription and developmental regulator AUTS2)
- BCHE (butyrylcholinesterase)
- BIRC5 (baculoviral IAP repeat containing 5)
- CA12 (carbonic anhydrase 12)
- CA2 (carbonic anhydrase 2)
- CDC42 (cell division cycle 42)
- CDC45 (cell division cycle 45)
- CEP55 (centrosomal protein 55)
- CKB (creatine kinase B)
- COL3A1 (collagen type III alpha 1 chain)
- COL4A5 (collagen type IV alpha 5 chain)
- CTSH (cathepsin H)
- CXCL10 (C-X-C motif chemokine ligand 10)
- CXCL9 (C-X-C motif chemokine ligand 9)
- EFEMP1 (EGF-like fibulin extracellular matrix protein 1)
- ENPP2 (ectonucleotide pyrophosphatase/phosphodiesterase 2)
- EREG (epiregulin)
- EVL (Enah/Vasp-like)
- GABPB1 (GA binding protein transcription factor subunit beta 1)
- GLUL (glutamate-ammonia ligase)
- GRB7 (growth factor receptor bound protein 7)
- HLA-DQA1 (major histocompatibility complex, class II, DQ alpha 1)
- HMGB2 (high mobility group box 2)
- ID2 (inhibitor of DNA binding 2)
- ISOC1 (isochorismatase domain containing 1)
- KIF14 (kinesin family member 14)
- KIF20A (kinesin family member 20A)
- LGALS2 (galectin 2)
- LPAR1 (lysophosphatidic acid receptor 1)
- MECOM (MDS1 and EVI1 complex locus)
- MT1E (metallothionein 1E)
- NEK2 (NIMA related kinase 2)
- P2RY14 (purinergic receptor P2Y14)
- PBK (PDZ binding kinase)
- POSTN (periostin)
- PRKCD (protein kinase C delta)
- PSD3 (pleckstrin and Sec7 domain containing 3)
- PTGER3 (prostaglandin E receptor 3)
- PXMP2 (peroxisomal membrane protein 2)
- RAB25 (RAB25, member RAS oncogene family)
- SDC2 (syndecan 2)
- SFRP1 (secreted frizzled related protein 1)
- SLC15A2 (solute carrier family 15 member 2)
- SLC4A4 (solute carrier family 4 member 4)
- SMAD1 (SMAD family member 1)
- SNRNP25 (small nuclear ribonucleoprotein U11/U12 subunit 25)
- STK26 (serine/threonine kinase 26)
- TNFSF10 (TNF superfamily member 10)
- TOP2A (DNA topoisomerase II alpha)
- UBL3 (ubiquitin like 3)
- WEE1 (WEE1 G2 checkpoint kinase)
- WFDC2 (WAP four-disulfide core domain 2)
